Set: ARF1
Organism: Homo sapiens
Source: Harmonizome dataset CM4AI KOLF21J CRISPRi Gene Perturbation Atlas
Set type: gene perturbation
Association: gene-gene perturbation associations by differential expression of gene A following perturbation of gene B
Measurement: gene expression by RNA-seq
ADP-ribosylation factor 1. ADP-ribosylation factor 1 (ARF1) is a member of the human ARF gene family. The family members encode small guanine nucleotide-binding proteins that stimulate the ADP-ribosyltransferase activity of cholera toxin and play a role in vesicular trafficking as activators of phospholipase D. The gene products, including 6 ARF proteins and 11 ARF-like proteins, constitute a family of the RAS superfamily. The ARF proteins are categorized as class I (ARF1, ARF2 and ARF3), class II (ARF4 and ARF5) and class III (ARF6), and members of each class share a common gene organization. The ARF1 protein is localized to the Golgi apparatus and has a central role in intra-Golgi transport. Multiple alternatively spliced transcript variants encoding the same protein have been found for this gene. [provided by RefSeq, Jul 2008] (NCBI Entrez Gene Database, 375)

Increased expression (238):
CACNA1G, KLRC3, NOTO, KDELR1, PARP3, SLC6A1, USP26, PI16, CD1D, CELA3B, PON1, NDRG1, FABP9, P2RY8, PCDHA7, IL1RAPL2, SLC35D3, SLFN14, COX7A1, DDX47, SPDYE6, ARHGDIB, ARHGDIG, SLC22A11, SOX18,
CLEC19A, NOTUM, GNAT2, USP50, NLRP10, KCNE4, SHD, LGR5, TBATA, ACOT12, TRPC5OS, CXCL2, BIRC3, SLC9C2, UMOD, C8orf48, SLC25A45, OR2AG1, PAX6, NEU4, ASPA, GYPB, LYNX1, SP7, ATP1A4,
COXFA4L2, TMEM275, FYB1, H3-5, H1-6, H2BC1, DUSP8, TAF9B, TBC1D3B, ANO3, ABCC11, TMEM271, PLAAT4, PGAP6, EXOC1L, STRIT1, ADAMTSL4-AS2, ANKRD42-DT, C1orf232, C20orf204, H2AC1, GARIN6, CATSPERZ, PLPP4, OR1C1,
PCP4L1, C1QTNF9, C1QL2, PRRT4, ADGRG1, CXCL14, MSX2, CBLN3, CBLN2, OLAH, CHRD, NPFF, TACR2, CAPN8, LY6H, ZNF705D, FAM228A, OSTN, LRRN4CL, ACE2, ARMC12, FMR1NB, BLNK, VCX3A, NXPE1,
POU3F2, PLAT, EFCAB3, KLHL6, CTAGE9, NOX1, CYP1A1, KLHL41, WFDC1, TAF7L, ENTPD8, ZNF703, GRIN1, DNAJB13, C5AR2, PRR15L, TSPAN32, SERPIND1, COL11A2, NGB, C11orf91, PCDHGB4, CCL27, KCNK4, C2CD4B,
PCDHGA2, CTSS, CCNI2, HMGB4, SLA, ADAP2, KCNA5, CASQ1, CNR2, VMO1, OR52N5, DLX2, CDH17, GRIA4, ALOXE3, BDKRB2, MS4A7, CER1, FBXL22, KLK7, SVOP, FGR, MXRA5, PPIB, ITGA8,
DDX4, GPD1, ANKRD2, DNAJB6, NRGN, CYP2C19, DNAH1, ANXA1, RBP4, CD86, PPY, CYP4B1, NEUROD1, ADAM29, FGF16, PNMT, GH1, TMPRSS12, AHSG, SGSH, SPACA7, KCNK15, TP53INP2, CD22, DPYSL4,
TCL1B, IDH3A, FAM178B, NGF, SMAD9, CBY3, COQ2, KCNN3, ZNF326, BHMT2, WDR74, OXNAD1, AIP, HGD, HMGCR, CNOT6L, SUFU, BSG, DPP4, CLEC2L, ZNF738, DDX23, LMTK3, TSHZ3, FGD6,
ZNF713, SEPHS1, TRPM1, CPSF6, XPC, MYT1, GRAMD1A, MORF4L2, KRABD4, NDUFA7, TMEM91, C17orf75, CDC25B, ZNF329, IFT140, FIS1, PPDPF, ARSJ, BIRC5, TBC1D23, ADARB2, THBS3, RASGRP1, SLC9A5, CLTB,
SPRED1, SNX11, NME2, LONRF1, SOX6, DCTN4, PSMD12, TAF11, HDAC1, ADGRL3, SP8, PPFIA4, PHF20

Decreased expression (109):
- KIF18A (kinesin family member 18A)
- GAB3 (GRB2 associated binding protein 3)
- RBFOX1 (RNA binding fox-1 homolog 1)
- GPR183 (G protein-coupled receptor 183)
- ARSI (arylsulfatase family member I)
- CRYBB1 (crystallin beta B1)
- HSPA1L (heat shock protein family A (Hsp70) member 1 like)
- SUSD2 (sushi domain containing 2)
- FSD1 (fibronectin type III and SPRY domain containing 1)
- XKR9 (XK related 9)
- TTLL9 (tubulin tyrosine ligase like 9)
- UBE2O (ubiquitin conjugating enzyme E2 O)
- MMP21 (matrix metallopeptidase 21)
- APCDD1 (APC down-regulated 1)
- WAS (WASP actin nucleation promoting factor)
- SVIL (supervillin)
- KISS1R (KISS1 receptor)
- RNASEL (ribonuclease L)
- ROM1 (retinal outer segment membrane protein 1)
- FZD6 (frizzled class receptor 6)
- ITGB1BP2 (integrin subunit beta 1 binding protein 2)
- TTBK1 (tau tubulin kinase 1)
- NPHS1 (NPHS1 adhesion molecule, nephrin)
- XCL1 (X-C motif chemokine ligand 1)
- BMP8B (bone morphogenetic protein 8b)
- OR4D1 (olfactory receptor family 4 subfamily D member 1)
- NCOA7 (nuclear receptor coactivator 7)
- MYH15 (myosin heavy chain 15)
- EFCC1 (EF-hand and coiled-coil domain containing 1)
- ZNF256 (zinc finger protein 256)
- OOSP1 (oocyte secreted protein 1)
- CNTN5 (contactin 5)
- SEMA4A (semaphorin 4A)
- NSG2 (neuronal vesicle trafficking associated 2)
- ADGRD1 (adhesion G protein-coupled receptor D1)
- ARF1 (ARF GTPase 1)
- SCRG1 (stimulator of chondrogenesis 1)
- PCDHGA1 (protocadherin gamma subfamily A, 1)
- PLEKHN1 (pleckstrin homology domain containing N1)
- OR2B6 (olfactory receptor family 2 subfamily B member 6)
- IL18 (interleukin 18)
- DENND1C (DENN domain containing 1C)
- MLIP (muscular LMNA interacting protein)
- PIP5KL1 (phosphatidylinositol-4-phosphate 5-kinase like 1)
- SLC4A2 (solute carrier family 4 member 2)
- CALHM2 (calcium homeostasis modulator family member 2)
- CA2 (carbonic anhydrase 2)
- SCART1 (scavenger receptor family member expressed on T cells 1)
- LDLRAD3 (low density lipoprotein receptor class A domain containing 3)
- PLXNA3 (plexin A3)
- MROH8 (maestro heat like repeat family member 8)
- SEMA3B (semaphorin 3B)
- NATD1 (N-acetyltransferase domain containing 1)
- HLCS (holocarboxylase synthetase)
- CASP8 (caspase 8)
- DNAL1 (dynein axonemal light chain 1)
- TCIRG1 (T cell immune regulator 1, ATPase H+ transporting V0 subunit a3)
- SHISA6 (shisa family member 6)
- GEMIN5 (gem nuclear organelle associated protein 5)
- ADCY1 (adenylate cyclase 1)
- PRKCQ (protein kinase C theta)
- GEMIN6 (gem nuclear organelle associated protein 6)
- ZFYVE16 (zinc finger FYVE-type containing 16)
- MID1 (midline 1)
- MAT1A (methionine adenosyltransferase 1A)
- CENPW (centromere protein W)
- SLC35G1 (solute carrier family 35 member G1)
- SUSD6 (sushi domain containing 6)
- SH3RF2 (SH3 domain containing ring finger 2)
- AGTPBP1 (ATP/GTP binding carboxypeptidase 1)
- TSGA10 (testis specific 10)
- NPHP4 (nephrocystin 4)
- ARFIP1 (ARF interacting protein 1)
- AMER1 (APC membrane recruitment protein 1)
- TMEM161A (transmembrane protein 161A)
- FTCDNL1 (formiminotransferase cyclodeaminase N-terminal like)
- PARD3 (par-3 family cell polarity regulator)
- NKAP (NFKB activating protein)
- NBPF3 (NBPF member 3)
- WDPCP (WD repeat containing planar cell polarity effector)
- UBA2 (ubiquitin like modifier activating enzyme 2)
- CYB561D2 (cytochrome b561 family member D2)
- SNX30 (sorting nexin family member 30)
- VSTM5 (V-set and transmembrane domain containing 5)
- PNISR (PNN interacting serine and arginine rich protein)
- NCAPG (non-SMC condensin I complex subunit G)
- POGLUT3 (protein O-glucosyltransferase 3)
- HACE1 (HECT domain and ankyrin repeat containing E3 ubiquitin protein ligase 1)
- MRFAP1L1 (Morf4 family associated protein 1 like 1)
- FLVCR2 (FLVCR choline and putative heme transporter 2)
- ZNF248 (zinc finger protein 248)
- RNF214 (ring finger protein 214)
- USH2A (usherin)
- RBFA (ribosome binding factor A)
- ETV5 (ETS variant transcription factor 5)
- MCAT (malonyl-CoA-acyl carrier protein transacylase)
- PPP2R2A (protein phosphatase 2 regulatory subunit Balpha)
- TBC1D8 (TBC1 domain family member 8)
- GALNT10 (polypeptide N-acetylgalactosaminyltransferase 10)
- H4C3 (H4 clustered histone 3)
- STIP1 (stress induced phosphoprotein 1)
- TMEM107 (transmembrane protein 107)
- ADCY2 (adenylate cyclase 2)
- SLC25A16 (solute carrier family 25 member 16)
- URB2 (URB2 ribosome biogenesis homolog)
- FNBP4 (formin binding protein 4)
- BCDIN3D (BCDIN3 domain containing RNA methyltransferase)
- FBXL19 (F-box and leucine rich repeat protein 19)
- CCDC200 (coiled-coil domain containing 200)
